Gene set: CPC006 HA1E 24H-pkcbeta inhibitor-10.0
Species: Homo sapiens
Database: Enrichr library LINCS L1000 Chem Pert
Set type: genes differentially expressed after treatment with a drug or compound
Resource: https://clue.io/

Up-regulated or higher (18):
APLNR, APOE, ATP8B2, CBX8, CD320, CDC45, CHM, CPOX, CYP1A2, DOC2A, FLNA, HPCAL4, HSPH1, NPDC1, OSBPL7, PPP1R7, RMC1, UBR7

Down-regulated or lower (36):
ALDH18A1, BRD4, CAPRIN1, CBLL1, CCNC, CD36, CDHR1, CFLAR, CSNK1A1, DBH, DOCK6, DPT, DPYD, DTX2, ERLIN1, FAM234B, FUBP1, GLO1, IL16, IL27RA, JAG2, KATNA1, MFNG, NPR2, NPRL3,
NR0B1, NR0B2, NR2F6, PHKG2, PMP22, PNLIPRP2, PRKCI, PRY, RELB, SOS2, SPDL1
